Organism: Homo sapiens
Source: Enrichr library LINCS L1000 Chem Pert
Set type: genes differentially expressed after treatment with a drug or compound
Resource: https://clue.io/

Up-regulated or higher (32):
ACVR1B, AURKA, BAG3, C2CD2L, CA2, CALCA, CCND1, CENPE, CKS2, CYBA, EPHX1, FGFR2, FTH1, GLA, GPX3, HMOX1, IL1R2, JCHAIN, KYNU, LTF, NELL2, NPY1R, PI3, POLG2, PROM1,
S100A7, S100P, SERPINB3, TSPAN13, UAP1, UBE2S, XIST

Down-regulated or lower (58):
AKAP12 AMIGO2 ARID5B ASPN BIK CALD1 CCL2 CCN1 CCN2 CD24 CELF2 CKM COL3A1 COL8A2 CXADR DEPP1 DPYSL3 EDN1 EGR2 FILIP1L FOSB GADD45B GBP1 HMGCS1 HPGD
ID4 KLF4 LGR5 LYPLA1 MAFF MGP MID1 MXRA5 NDUFC2 NEDD9 NFKBIA NNT PALLD PAN2 PDLIM3 PDLIM5 PLN POLR2I PSMB8 RBP1 REG3A RPS4Y1 SAMD4A SOX4 STK38L
SULF1 THBS2 TNFSF10 TNNC1 TNS3 TOP2A WEE1 ZFPM2

Set: LJP005 HS578T 24H-withaferin-a-1.11
